CPC006 SW620 6H-rlm-2-12-10.0
Homo sapiens, Enrichr library LINCS L1000 Chem Pert

Set type: genes differentially expressed after treatment with a drug or compound
Resource: https://clue.io/

Up-regulated or higher (51):
- AKT3 (AKT serine/threonine kinase 3)
- ANXA2P1 (annexin A2 pseudogene 1)
- ANXA2P2 (annexin A2 pseudogene 2)
- AP1M2 (adaptor related protein complex 1 subunit mu 2)
- APMAP (adipocyte plasma membrane associated protein)
- ARHGAP11A (Rho GTPase activating protein 11A)
- ATG9A (autophagy related 9A)
- ATP6AP2 (ATPase H+ transporting accessory protein 2)
- ATP6V0E1 (ATPase H+ transporting V0 subunit e1)
- BABAM2 (BRISC and BRCA1 A complex member 2)
- BCKDHB (branched chain keto acid dehydrogenase E1 subunit beta)
- CALD1 (caldesmon 1)
- CAPZA2 (capping actin protein of muscle Z-line subunit alpha 2)
- CCDC106 (coiled-coil domain containing 106)
- CCHCR1 (coiled-coil alpha-helical rod protein 1)
- CD7 (CD7 molecule)
- CDC14B (cell division cycle 14B)
- CEP164 (centrosomal protein 164)
- CLDN18 (claudin 18)
- COG7 (component of oligomeric golgi complex 7)
- COL1A1 (collagen type I alpha 1 chain)
- COPS7B (COP9 signalosome subunit 7B)
- COPS8 (COP9 signalosome subunit 8)
- COQ8A (coenzyme Q8A)
- CREB3L1 (cAMP responsive element binding protein 3 like 1)
- CROCC (ciliary rootlet coiled-coil, rootletin)
- ELL (elongation factor for RNA polymerase II)
- ENPP1 (ectonucleotide pyrophosphatase/phosphodiesterase 1)
- EPB41L3 (erythrocyte membrane protein band 4.1 like 3)
- FAM149B1 (family with sequence similarity 149 member B1)
- GTF2H2B (general transcription factor IIH subunit 2B (pseudogene))
- HADH (hydroxyacyl-CoA dehydrogenase)
- HESX1 (HESX homeobox 1)
- HLA-DRA (major histocompatibility complex, class II, DR alpha)
- ITGA4 (integrin subunit alpha 4)
- MRPS16 (mitochondrial ribosomal protein S16)
- PIN1 (peptidylprolyl cis/trans isomerase, NIMA-interacting 1)
- PPP2R5D (protein phosphatase 2 regulatory subunit B'delta)
- SEC22B (SEC22 homolog B, vesicle trafficking protein)
- TCP10L3 (t-complex 10 like 3 (pseudogene))
- TMEM230 (transmembrane protein 230)
- TRAPPC11 (trafficking protein particle complex subunit 11)
- ZNF783 (zinc finger protein 783)
- ZNF787 (zinc finger protein 787)
- ZNF79 (zinc finger protein 79)
- ZNHIT2 (zinc finger HIT-type containing 2)
- ZNHIT3 (zinc finger HIT-type containing 3)
- ZNHIT6 (zinc finger HIT-type containing 6)
- ZSCAN12 (zinc finger and SCAN domain containing 12)
- ZSCAN16 (zinc finger and SCAN domain containing 16)
- ZWILCH (zwilch kinetochore protein)

Down-regulated or lower (30):
ACO2, ARL6IP4, ATP6V0C, BLK, CALU, CD40, CDKN1C, CEP104, CIZ1, CLN3, CLTA, CRB1, DCTN5, DYNC1LI2, G6PC2, GABRA6, GPAA1, IRF5, ITM2B, KANSL3, KIF18B, LOC1720, NR2E3, OR10J1, PRCP,
PTPN21, PVALB, PVR, SGF29, SMYD3
